Gene list: CPC019 HA1E 6H-BRD-K91836367-10.0
Species: Homo sapiens
Database: Enrichr library LINCS L1000 Chem Pert
Set type: genes differentially expressed after treatment with a drug or compound
Resource: https://clue.io/

Up-regulated or higher (66):
- ZNF10 (zinc finger protein 10)
- POLR2I (RNA polymerase II subunit I)
- NAXD (NAD(P)HX dehydratase)
- FBXO7 (F-box protein 7)
- NUBP2 (NUBP iron-sulfur cluster assembly factor 2, cytosolic)
- TM4SF1 (transmembrane 4 L six family member 1)
- APMAP (adipocyte plasma membrane associated protein)
- CBFA2T2 (CBFA2/RUNX1 partner transcriptional co-repressor 2)
- KRIT1 (KRIT1 ankyrin repeat containing)
- HSPG2 (heparan sulfate proteoglycan 2)
- ZNF821 (zinc finger protein 821)
- GNAT1 (G protein subunit alpha transducin 1)
- EHMT1 (euchromatic histone lysine methyltransferase 1)
- KIF17 (kinesin family member 17)
- OR10J1 (olfactory receptor family 10 subfamily J member 1)
- ALG12 (ALG12 alpha-1,6-mannosyltransferase)
- ARHGAP22 (Rho GTPase activating protein 22)
- AOAH (acyloxyacyl hydrolase)
- MAPRE3 (microtubule associated protein RP/EB family member 3)
- NRIP3 (nuclear receptor interacting protein 3)
- INTS9 (integrator complex subunit 9)
- TMEM161A (transmembrane protein 161A)
- ARHGAP19 (Rho GTPase activating protein 19)
- GAPDH (glyceraldehyde-3-phosphate dehydrogenase)
- PRAMEF11 (PRAME family member 11)
- MAP2K2 (mitogen-activated protein kinase kinase 2)
- LOC100508797
- IL16 (interleukin 16)
- CEP104 (centrosomal protein 104)
- NRP2 (neuropilin 2)
- CDC27 (cell division cycle 27)
- CDC14B (cell division cycle 14B)
- CTSE (cathepsin E)
- DPF2 (double PHD fingers 2)
- NCR1 (natural cytotoxicity triggering receptor 1)
- CHCHD7 (coiled-coil-helix-coiled-coil-helix domain containing 7)
- BMP15 (bone morphogenetic protein 15)
- PPP1R14B (protein phosphatase 1 regulatory inhibitor subunit 14B)
- KCNK5 (potassium two pore domain channel subfamily K member 5)
- DSG2 (desmoglein 2)
- NBR1 (NBR1 autophagy cargo receptor)
- NCR3 (natural cytotoxicity triggering receptor 3)
- MTHFD2 (methylenetetrahydrofolate dehydrogenase (NADP+ dependent) 2, methenyltetrahydrofolate cyclohydrolase)
- ZNF492 (zinc finger protein 492)
- TBC1D1 (TBC1 domain family member 1)
- LMO4 (LIM domain only 4)
- DR1 (down-regulator of transcription 1)
- AFF1 (ALF transcription elongation factor 1)
- ALDH7A1 (aldehyde dehydrogenase 7 family member A1)
- MTMR7 (myotubularin related protein 7)
- BCKDHB (branched chain keto acid dehydrogenase E1 subunit beta)
- ATN1 (atrophin 1)
- IQSEC3 (IQ motif and Sec7 domain ArfGEF 3)
- MEIS3P1 (Meis homeobox 3 pseudogene 1)
- ASMTL (acetylserotonin O-methyltransferase like)
- DOCK9 (dedicator of cytokinesis 9)
- ITGB3 (integrin subunit beta 3)
- CPSF7 (cleavage and polyadenylation specific factor 7)
- PLEKHH3 (pleckstrin homology, MyTH4 and FERM domain containing H3)
- HTR2C (5-hydroxytryptamine receptor 2C)
- DGCR6L (DiGeorge syndrome critical region gene 6 like)
- NPHS1 (NPHS1 adhesion molecule, nephrin)
- JMJD7 (jumonji domain containing 7)
- CRB1 (crumbs cell polarity complex component 1)
- CLIP1 (CAP-Gly domain containing linker protein 1)
- ZNF33B (zinc finger protein 33B)

Down-regulated or lower (20):
- GAR1 (GAR1 ribonucleoprotein)
- CREB1 (cAMP responsive element binding protein 1)
- ATP6V0E1 (ATPase H+ transporting V0 subunit e1)
- RTN2 (reticulon 2)
- EPS8L2 (EPS8 signaling adaptor L2)
- ATP2C1 (ATPase secretory pathway Ca2+ transporting 1)
- CEP83 (centrosomal protein 83)
- RAP1GAP (RAP1 GTPase activating protein)
- DTNB (dystrobrevin beta)
- DIAPH2-AS1 (DIAPH2 antisense RNA 1)
- ABCF3 (ATP binding cassette subfamily F member 3)
- DPT (dermatopontin)
- RASGRP2 (RAS guanyl releasing protein 2)
- DHRS7 (dehydrogenase/reductase 7)
- ACSBG1 (acyl-CoA synthetase bubblegum family member 1)
- BAMBI (BMP and activin membrane bound inhibitor)
- EDEM2 (ER degradation enhancing alpha-mannosidase like protein 2)
- FZD7 (frizzled class receptor 7)
- DDR1 (discoidin domain receptor tyrosine kinase 1)
- DYRK1B (dual specificity tyrosine phosphorylation regulated kinase 1B)
